# CRCGN015_MCF10A.TP53.M_24H:H06

Organism: Homo sapiens
Source: Harmonizome dataset Carcinogenome Chemical Perturbation Carcinogenicity Signatures
Set type: small molecule perturbation
Association: gene-small molecule perturbation associations by differential expression of gene following small molecule perturbation
Measurement: gene expression by L1000 assay

DMBA 11.11 um perturbation at 24 h in MCF10A.TP53.M (Carcinogenome)

Increased expression (11):
WIF1, ADAM10, TOMM34, TSEN2, MAST2, GNA15, AGR2, BDH1, EVL, BMP4, ABL1

Decreased expression (12):
YME1L1, GRN, UBE3C, CYCS, PPP2R5E, TARBP1, PUF60, ABI1, G3BP1, SLC25A46, PCNA, SGK1
